Organism: Homo sapiens
Source: Enrichr library LINCS L1000 Chem Pert
Set type: genes differentially expressed after treatment with a drug or compound
Resource: https://clue.io/

Up-regulated or higher (99):
AAK1, ADAM20, ADGRB1, ADH5, AMACR, AMBN, ANP32A, APOE, ARFIP2, ARHGAP32, ARID5A, ARL6IP4, ATP11B, ATP2A3, ATP7A, ATP8A1, B9D2, BAHD1, BCL7A, BLVRA, BRCA2, BST2, C11orf71, C2CD5, C5,
CACNG4, CACNG5, CALM1, CALU, CCDC92, CCL25, CDC14A, CDH3, CDHR1, CEP72, CES2, COL8A2, CORO1A, CROCC, CTF1, CYB561, DBH, DCAF10, DECR1, DNAAF2, DNAH3, DNAJC6, DNTTIP2, DYNC2LI1, EDA,
EHD2, EIF4B, EIF4EBP1, ERLIN1, ESR1, FAM120A, FAM13B, FAM234B, FUT3, GABBR1, GAL3ST1, GNAS, GREM2, GYPA, GYS1, GZMA, HDAC2, HLA-DQB1, HNF4G, HOMER2, HSD17B11, IARS2, IER3IP1, IL22RA1, JADE2,
JPT2, KAZN, KRT10, MNAT1, NPC1, NR0B1, OAZ2, PSMA7, PTGDR, PTPN22, PTPRF, RADX, REX1BD, SEC22B, STX1A, TCF3, TMEM97, UFM1, VAPB, VIPAS39, WIPI1, ZNF821, ZPBP, ZRSR2

Down-regulated or lower (80):
ACAD8, ACSL1, ADCK2, AHNAK, AK2, AKR1C3, AP3S2, ARF6, ATXN2L, BDH2, BICD2, CACNA1I, CCND3, CD163, CD84, CD93, CDKN2A, CENPC, CLN5, CTNNA1, CTSD, CYLD, DNAJC22, DRAM1, DRD1,
ECPAS, EEF1D, EFCAB11, EML3, ERAL1, FRMPD4, GAPDH, GATA3, H2BC8, HFE, HLF, HLTF, HMBS, HOXA11, HOXB8, HOXD10, HOXD11, IFNA14, IFT122, IGF1R, IGFBP1, IGHM, IMPDH1, IMPG1, IMPG2,
INPP1, IQGAP1, KBTBD11, KCNK7, KIAA0319L, LHCGR, MAP3K4, MAPKBP1, MLN, MPP3, NPM1, NPRL3, NRG1, PDGFRA, PGAM1, PKD1L1-AS1, POU4F3, PPP1R12B, PTN, PTPRC, PUS7L, RAD50, SEC63, SOS2, TAPBPL,
TBC1D9, WASHC3, ZKSCAN4, ZNF586, ZNF768

Gene set: CPC006 NCIH1836 6H-tyrphostin ag 1478-56.78
